Gene list: LJP006 HS578T 3H-torin-1-0.12
Species: Homo sapiens
Database: Enrichr library LINCS L1000 Chem Pert
Set type: genes differentially expressed after treatment with a drug or compound
Resource: https://clue.io/

Up-regulated or higher (38):
ETV1, MGP, FOSB, OSBPL1A, GEM, PTGES, CHEK2, TFPI, DUSP6, IL6, STX1A, CRISPLD2, MYC, DCN, SOX4, KCTD12, HLA-DQA1, CREB1, NBL1, CTSK, IFNGR2, ARID5B, FZD7, LAMB3, TNFAIP6,
IL6ST, ID4, GPX3, NELL2, CBLB, PAPSS2, LAMA3, CFD, RNASET2, ADGRG6, SNHG32, SOD2, CCL20

Down-regulated or lower (31):
HSPA1A SERPINA6 FEZ2 ABAT TFF3 LYPLA1 SERPINA1 ZMYND8 MUC1 GRIA2 SLC39A4 MAT2A AGTR1 HTATIP2 RRS1 C1orf115 NPR3 HIC2 MT1G CDC25A SPP1 ALDH3A1 CPB1 LEF1 DDIT4
CHAC1 ADRB2 FGFR3 MT1F LOC100505650 ENPP2
